Organism: Homo sapiens
Source: Harmonizome dataset NIBR DRUG-seq U2OS MoA Box Gene Expression Profiles
Set type: drug perturbation
Association: gene-drug perturbation associations by differential expression of gene following drug perturbation
Measurement: gene expression by RNA-seq

Increased expression (551):
HSPA1A, HSP90AB1, HSPA8, HSPB1, CRYAB, RPL13A, RPL19, CLU, HSP90AA1, MS4A15, TPT1, SELENOW, EEF1D, RPS19, KRT4, AHSA1, VIM, UBB, PRDX1, CCND2, CCT3, RPL37, PCBD1, SERF2, RPS4X,
MYL4, RPL12, RPS11, MT1E, RPS9, RPLP1, RSL24D1, PFDN5, RPL11, RPL28, DNAJA1, MRPL13, RPL4, NNMT, SOD1, ZG16, RPS2, PLOD1, RPS10, HSPD1, RACK1, HSPB3, RPL3, RPL15, ATP5MC2,
RPL29, RPS18, RPS5, RPLP2, RPL18, HSBP1, RPL10A, RPS8, FTL, EEF1A1, RPL26, AVPI1, HBA2, UBA52, RPS16, KANK4, CLIC5, RPL38, TNNI1, FGD3, CALHM4, KRT18, FTH1, RPSA, RPL18A,
ZNF581, SELENOP, CALY, ABCB5, RPL35, S100A4, RPL27A, RPS15, UXT, SNAPC1, AURKAIP1, NBEAL1, MAGED2, EIF3H, ALKBH7, RFPL2, RPS3A, RPS23, CCNB2, TIMP3, RPL7A, SLC25A6, MXD4, EIF3L, EIF3F,
COX6B1, RPL30, RPS6, RHBDD2, ITM2C, RPL31, PTRHD1, RPS24, EIF3K, ERGIC3, AK5, RPS13, TLE5, RPL36, TMPRSS2, NOP53, FKBP4, SCARA3, RPL32, COX4I1, UBC, MISP, MYL9, TACR1, RPL9,
PRDX5, RPS25, EIF1, RPL23, PTTG1, RPS3, SSR4, UBXN1, SLC25A5, COX6A1, ALPP, RPL14, FAU, LDHB, RPL35A, RPS7, NDUFB4, SLC25A3, BLOC1S1, PDK2, ST13, CPNE1, AKR1C3, RPL7, RPL5,
TRMT112, KISS1, HIGD2A, GAL3ST1, ALDH3B1, DCTN3, FKBP2, RPL22, TRIM16, UBXN6, UNC119, S100A10, DDOST, VAX2, TUBA1A, NME2, HSPE1, DDIT4, NDRG1, RPL36AL, TMEM130, C12orf57, IP6K2, CCT4, CCL26,
LY6D, MYL2, NPC2, MYL1, CXCL14, TMEM258, GAB2, CCNB1, CTSL, CNN2, LIMS2, MRPL51, MTURN, AGTRAP, TGM1, BEST1, COPE, BMP4, HSPA1B, CACYBP, TROAP, POLR1D, MKNK2, TNNT2, TUBA1C,
DYNLRB1, EEF1B2, SECTM1, RPS26, NDUFB11, PSMB1, HEBP2, KCNQ1, COPA, CHD3, PGK1, MFAP5, BAX, CDC20, LINC02762, TOGARAM2, ATP6V1G1, GPX4, LOXL4, SNRPD2, SELENOM, GBP2, POMZP3, RPS27A, SERPING1,
CKS2, LY6E, UBE2C, RPS15A, P4HA2, RPS27, CDKN1C, DEDD2, SLPI, PCBP2, TNNI3, ARF1, NCAPD2, FA2H, HMG20B, CSNK2B, SMDT1, NR4A3, PSMB4, RPS21, GSN, NDUFS3, SAT2, RTRAF, ANAPC16,
RPS12, ALDH1L1, CIAO2B, PPID, STXBP6, WFS1, COX5B, NME1-NME2, NACA, JPH2, GDF15, UBE3D, GSTZ1, MOB3B, CCDC102A, ARG2, AFF3, NDUFB8, HDAC5, FBXO2, CD9, OAZ1, RPL36A-HNRNPH2, ICAM1, CCNI,
FAM178B, RPL6, PGF, SLC12A7, PLCD3, NINJ1, TMEM256, ANO2, PSMB7, MRPS15, CTDSP2, MDH2, DNAJB1, ANXA1, ZNF90, S100A6, PEBP1, PLAC9, GALNT9, TMBIM6, TIMP1, ARL6IP1, LIMCH1, LRRC41, PPME1,
MRPS6, OAZ2, SUGCT, RASSF4, LGALS1, LY6K, SCNN1A, SNX3, CHURC1-FNTB, PSAPL1, UBE2S, MYL12B, EIF3D, PRKAR1A, C19orf33, PSMB3, BAD, MBOAT7, ITCH, PSMD4, CARD6, TMEM101, KPNA2, PQBP1, FSTL4,
NQO1, BTN3A3, NBDY, IGFBP6, BCL2L1, HS6ST1, S1PR4, BANF1, FAM167B, SFTPA2, SSC4D, IGFBP5, HTATIP2, CERS6, BUB3, YIPF3, PNKD, PTMS, MARK4, VEPH1, PAGE2B, ZMAT4, KIAA1217, ANK1, IFITM2,
NDUFV2, NOSIP, TMSB10, NAALAD2, NDUFA2, AIMP2, GLRX, CCND1, ISG15, GRN, EPDR1, SNRPB2, SYF2, ENPP2, GOLT1A, ZFAND2A, TXNRD2, MRPL45, APH1A, RBM42, VSTM1, KDELR1, CPA2, KRT15, ZFAND3,
CCT5, YPEL3, NUDC, PAGE2, CYP4F3, MZT2A, SERPINH1, RNF181, RUVBL2, AGPAT2, EIF3M, IFI27L2, CYGB, HCN1, FXR1, VAMP1, TXNIP, CTNNBIP1, RNASE1, CASP4, CUEDC1, TKTL1, RPL34, RPS20, NMU,
BCR, NOB1, WIPI2, SSR2, PABPC1, EIF3G, KRT8, SLC35D2, RNFT2, IGBP1, CORO1B, HSD17B4, PIP4P1, PSME1, CD44, EIF3C, PRICKLE2, MAF, RFK, MSX1, PNRC1, C8orf82, COX7C, NUDT21, STIP1,
CD79A, CERS4, COX7A2L, SLC2A3, OSER1, NOA1, TNNT1, PLK1, VMA21, PLAA, ATF7IP, PWWP3A, NDUFB7, AMOTL1, CACNG6, POLL, HS1BP3, NUCB1, PHLDA3, ZBED2, LETMD1, JMJD6, HEXA, FBXO32, GPNMB,
RPAIN, SHBG, TMEM120A, LRPPRC, NDUFA3, DCAF7, SNX17, TOB1, TRIML2, ATP5F1C, DEF8, TMEM86A, AKR1D1, PHACTR3, PRAME, SH3BGRL3, COL5A3, VAMP5, SUN2, ABHD4, PCNA, MYL6B, PKIG, PRKD2, INSL4,
NFE2, UFD1, CYTH2, SMIM1, CD63, TCAIM, VPS37D, HSPH1, DOCK3, CMBL, XAGE1A, SUPT4H1, MRPS27, TOMM20, AZIN2, AADAC, TMEM219, YIF1B, FXYD6-FXYD2, DIRAS2, SMOC1, CD81, AKR1B1, SESN3, ZCCHC24,
CLIP3, TJP3, BEX2, CDKN3, LRRC1, MB, TXNL1, LYRM4, CENPF, PVALB, RPL41, ZNF280D, MDH1, CCNG2, UROD, LEMD2, RNF5, TKT, MAB21L4, TSPYL2, ERCC1, MMP23B, BMP2, MSRB2, NSG1,
SCARB2, ANG, KCNH8, RNF26, SLIT2, MARVELD1, BLVRB, ZNF219, BBC3, IRS1, ECSIT, CITED2, BCAP31, IQSEC2, NFKBIL1, SLC27A1, JUP, FOSB, ADCY1, RPA3, TM4SF1, SIGIRR, UFC1, CDPF1, MAF1,
PYURF

Decreased expression (641):
SERPINE1, REXO2, PMEPA1, RRM2, KRT75, CENPM, HNRNPAB, CLPTM1L, TGM2, UPP1, MYEOV, NF2, BOP1, CCNE1, FHL2, AMIGO2, MCM7, NDUFAF8, EIF4EBP1, CENPX, CCDC85B, DTYMK, CMTM3, GADD45B, MCM3,
DHRS2, TCF19, FEN1, TFDP1, DCTPP1, RNASEH2A, GLS2, CDCA4, TPI1, CDC6, GINS2, TGFBI, EIF6, DNAJC9, LAYN, TSPAN5, MTFP1, JPT1, JUND, FOXD1, IER3, HNRNPD, AP1M2, SLC25A21, ENO1,
LSM7, CTPS1, FHOD1, NTMT1, ZNF749, ID1, LOC112694756, SDF2L1, CPA4, DGCR8, SRSF2, DNMT1, CDK4, TPM1, MCM5, KRTAP2-3, COTL1, PTMA, ATOX1, PRPF19, ASL, CDC45, MCM6, ATP5MC1, PAQR4,
DDAH2, KRT10, TIMM13, MELK, PKMYT1, BMS1, TRA2B, C1orf122, NT5DC2, PDXK, FANCA, TUBG1, SIVA1, FIBCD1, FRMD6, ANAPC5, JUN, ARHGEF40, MCM4, DCBLD2, KRT34, POLR3K, MTHFD1, NT5C, CYCS,
HIRIP3, RRP12, MTHFD2, CREB5, DNAJC5, JPT2, RUSC1, PPIF, TCP11L1, MANF, EDARADD, CDCA5, PUS1, RRP1B, RBFA, TTLL12, GALE, ITGAE, NXT1, THY1, E2F1, HMOX2, FTSJ3, SCD, DCBLD1,
SRMS, POP7, SEMA7A, CMSS1, ESYT1, TRIP13, CISD3, KCNMA1, SPPL2A, RBM14-RBM4, FAM50A, KRT81, CRIP2, MTHFD1L, TEDC2, LOXL1, PDLIM7, MEA1, ANAPC11, FASN, NCAPH2, LAGE3, RFC2, UBL4A, PSMG3,
MFAP2, POP5, SPHK1, RPS19BP1, FADD, MICALL2, HRNR, UCK2, CAVIN1, COL1A1, RAB32, YWHAH, EIF4A3, AFG3L2, VMP1, PSMD8, TGFB2, CAPN2, IPO4, THOC6, SPATA33, SLC29A1, MICAL2, CEBPG, ACOD1,
CCDC137, SCO2, NOL12, ARID5A, HAPLN3, MRPL12, SMCO4, EEF1A2, TRIM47, PSMC3IP, LFNG, DDX56, EIF3B, NUP62, EZR, TXNL4A, PXMP2, PPY, PHLDB2, PFKP, CHAC1, C1QTNF2, MTLN, PPP1R14B, SLC43A3,
TAGLN2, IFRD2, FUS, COL16A1, AMDHD2, KRT80, PGRMC2, RBM10, RRP36, TRIB3, MRPS34, PACSIN3, SERPINB6, MAGEA4, SLC20A1, RSAD1, MAGEA1, MRPS11, MTG1, PUSL1, RECQL4, MYBL2, SOWAHC, MSANTD3, DNAJB2,
TRIO, CCN2, CNN1, CNOT9, FARSA, C19orf25, HBEGF, TAC4, PLAUR, DCXR, INTS5, FSTL3, SAMD11, EIF2S1, EXT1, SDC1, GPRC5A, STEAP3, GPATCH4, DSN1, ANKRD11, RNF34, EIF5, ENTR1, CLIC1,
ILKAP, GLIPR2, SMIM12, WDR46, TBCD, PIGW, MRM2, NOP56, GPN2, SRSF1, MAPK12, DTL, SLC1A5, JMJD7-PLA2G4B, ARPC1B, SUMO2, YDJC, NCS1, BHLHE40, RNPS1, THOP1, ARHGAP10, IMPDH1, MAPK1IP1L, RUVBL1,
CYREN, CLSPN, LONP1, LRRC59, PARP2, SNRPB, YRDC, PFDN1, POC1A, EXOSC5, SPNS1, WDR4, PCBP4, DENR, MID1IP1, PAXX, RHOBTB3, SLC7A6, RPL22L1, CCND3, SCX, RAB27A, WDR76, VPS72, UQCC3,
ITGB1BP1, APEX2, OXLD1, TWF2, ARFRP1, RIC8A, TLCD3A, GAS2L1, HGS, DUSP7, SLC35B2, CIRBP, POMT1, PHLDA2, PPP4C, SNX5, CSNK1E, BDH1, INPP5J, MRPL57, TOMM5, PPM1G, SLC25A37, SLBP, SLC1A4,
RANBP1, RBM3, PKIB, PRPF4, DGCR6L, CDC42EP1, PTCD1, UBTF, CTSC, GOPC, MRPL30, PLEKHJ1, LAPTM4B, SRSF7, FTSJ1, CENPO, IRAK1, FASTKD4, CEBPB, DDX3X, SRSF3, TPST2, GJD3, METTL22, NOLC1,
HGH1, MRPS7, EBNA1BP2, DUSP2, MRPL14, PCIF1, CBFB, COX20, PLCB3, MCAM, SHISA5, ACKR3, RAD51, F12, AP2S1, OTULINL, MPZL1, PROSER2, ARHGDIA, MRPL41, HOXC9, HES6, ACADVL, MRPL23, GEMIN4,
TRPM2, ZFP36L1, NAP1L4, EID2B, CSTB, CAMK2N1, DYNLT1, RAD54L, EIF5AL1, PGP, CDC25A, APOLD1, KCTD15, TNFRSF12A, TTF2, CLTB, TIMCC, TSTD1, HNRNPU, CNOT11, NUDT8, HAUS8, PTRH1, FOSL1, PURB,
SAC3D1, SLC25A19, RAB34, PFN1, GPT2, SLX1B, EHBP1L1, TUBA4A, NCKIPSD, RHOT2, IGF2BP2, PDZD2, RUNX1, ADORA2B, P3H4, CDC123, HSPA5, MRPL20, ZWILCH, ANAPC7, ELOVL6, PMM1, SKA2, ORC6, LRIG1,
HAGHL, SHMT1, CBX1, BABAM2, AATF, LIMK2, ZWINT, LMF2, PYCR3, HPS4, TTL, NME1, TXNDC5, NUP188, AKAP8, EXOSC7, POLA2, CA12, TCF15, PVR, PRKAR2A, SLC25A15, TNFRSF1A, SDR39U1, TLN2,
FAM20C, FOXS1, COMTD1, LTBP3, PITPNA, EDN2, NDUFV1, ADAM19, COL4A2, ATAD3A, SLC3A2, KLF6, RIN1, TNIP2, SFXN2, SUPT16H, OVCA2, BLM, ARL2, PPIL1, POLR2D, RCOR3, ESCO2, MPRIP, RNASEH1,
RFC5, UBAC1, UGP2, MCL1, SHMT2, BRI3BP, SLC33A2, IMP4, CD2BP2, MRPS25, ZYX, GTPBP3, TOE1, GET4, SMURF2, GSTM4, CD151, MRPL17, DOCK2, SLC10A3, PLEKHG3, KNOP1, PCLAF, TCOF1, C19orf81,
SSNA1, NAE1, CCT7, POLE, SAMD4A, SMAD7, HACD3, TIMM23, TMEM106C, NAA50, VOPP1, CSE1L, BATF3, ANP32B, XPO6, EPHB2, KPNB1, NOP16, CD320, FOXP1, RFLNB, CSTF3, CKLF, PPA1, AKR7A2,
PAFAH1B3, NADK, WDR3, UAP1, NEK6, PPP1R13L, CDK2, RAB7B, USP39, IER2, MICOS10, TP73, CSRP1, MCM10, FKBP9, RRAS2, TAF6, CTBP2, STAB1, ERFE, MGME1, FN3KRP, PDLIM4, SRRD, SEPTIN8,
TTI1, UROS, ZNF580, ARF3, TRIM25, HMGCS1, PLEKHO1, RNASE3, DDX11, METRN, PSMD3, ETF1, EID1, FAM111B, SIGMAR1, KREMEN2, NR1D1, QDPR, LRR1, RPN1, PPAN-P2RY11, GAR1, SMARCA4, PCID2, PRELID1,
CSK, MICALL1, RASGRF1, JTB, CHAF1B, MAFF, CHD4, HRAS, RPUSD3, NCF2, PSME3, TUFT1, UNG, NAPRT, DHODH, DENND5A, CNPY4, FBXO9, MRPL49, L2HGDH, BRICD5, ICMT, BOLA2B, DCUN1D5, GXYLT1,
HYAL2, SPSB2, SEC14L1, GALK1, ATAD3B, ENAH, COMMD4, MCRIP1, TSEN54, COLGALT1, ZCCHC3, CORO1C, XRCC6, PFDN2, RIPOR1, GINS1, PIEZO1, THAP7, PTGES2, CCDC167, WDR55, RING1, NOC2L, FKBP5, MYC,
SUV39H1, ELAVL1, ITPKA, WDR77, TMEM109, GFPT2, NRSN2, SYNCRIP, TRMT61A, SLC25A10, ACO1, DBNL, HAUS7, WDR5, RHBDL3, SMG9

Gene list: BE-17-CS60_1uM
Dose=1uM, Tanespimycin, CHK1 Expression Inhibitors;Inhibitors of Signal Transduction Pathways;Heat Shock Protein 90 (hsp90) Inhibitors targeting HSP90AA1 (Novartis, 6505803)
Link: https://pubchem.ncbi.nlm.nih.gov/compound/6505803
